CPC006 A375 24H-erk inhibitor 11e-0.5
Homo sapiens, Enrichr library LINCS L1000 Chem Pert

Set type: genes differentially expressed after treatment with a drug or compound
Resource: https://clue.io/

Up-regulated or higher (81):
ABI2, ABI3BP, ACTG1, ADCK2, AFF1, AKAP13, AKR1A1, ALDH1L1, ALG6, ANK1, APOOL, APRT, ARID4B, ATF2, ATXN10, ATXN2L, BMP1, BTN3A2, CADM4, CAPN9, CASKIN2, CASR, CASS4, CBLL1, CCDC25,
CD164, CDC25B, CDS2, CEACAM5, CENPN, CLPX, CMAS, COX7A2, COX7B, CRB1, CRYZ, CYP2E1, DCAF11, DENR, DGCR6L, DMRT1, DTX2, DUSP22, EIF3A, EPB41L1, EPOR, FASTKD2, FLT4, FRMPD4, FZD9,
GABPB1, GFPT1, GNL3L, H1-10, HERC5, HOXC5, HTR5A, HUS1, ICAM2, IDUA, IFNW1, IFT122, IFT74, IGF1R, IQCK, MACROH2A2, MSX1, NOX4, NPM1, NPM3, NR3C1, PACSIN3, POP4, PTN, PYCR3,
SHC1, SYNE2, TJP1, ULK2, WIPI1, XBP1

Down-regulated or lower (74):
ABHD2, ADAMTS7, ADRA1A, AGO2, AHNAK, AKT1, ALOX12, ALOX12B, ANO10, ANO2, APEH, APPBP2, ARHGAP19, ARHGAP22, ARHGAP25, ARHGAP26, ARHGEF2, ARL1, ASIC2, ATP2C1, ATP6V1D, BGN, BHLHE40, BSPRY, C2,
CALU, CARMIL1, CCDC15, CDC40, CDKN2D, CENPM, CEP290, CEP72, CHMP1B, CHMP6, CHRNA4, CHST3, CNOT4, CNPY2, COBLL1, COL10A1, COL11A2, COL16A1, CRK, CTBP2, CTF1, DDX18, DGAT1, DTNB, EED,
EPHA3, FAM50A, FOLH1, GPX7, GTF3C2, HFE, HLA-DMA, HMGCS1, IKBKE, ITGA2B, JPT2, KLF9, LINC01565, MAIP1, MELK, PIGB, PTPN1, PUF60, RPL39L, RUVBL1, SH3BP5, TIMM9, UBE2C, YJU2
